# 17beta-estradiol_mouse_mammary gland_GSE6931_ligand:87

Organism: Mus musculus
Source: Enrichr library Ligand Perturbations from GEO
Set type: genes differentially expressed after treatment with a ligand
Resource: http://www.ncbi.nlm.nih.gov/geo/

Up-regulated or higher (229):
Ogdh, Aldoa, Cd19, Arhgap45, Dbi, Cdh5, Cd53, Atl2, Bscl2, Etfb, Prdx3, Atp5po, Tkt, Sfxn1, Acadm, Gsn, Acp5, B3galt2, Slc27a1, Cavin2, Actr3, Ndufa7, Glrx3, Ech1, Ndufa9,
Uqcrb, Cmbl, Lgals1, Trp53inp2, Ltb, Cidec, Scd1, Saa3, Cidea, Iglc2, Pnp, Atp5c1-ps, Atp1a2, Stat5a, Cox17, Rps6, Dnajc15, Scp2, Trappc2l, Hadhb, H2-Eb1, Myl12b, Coro1a, Rgcc, Ndufb9,
Ighm, Selenot, Acly, Igkv4-58, Cdo1, Arf5, S100a13, Acyp2, Selenof, Rab5if, Arl6ip1, Ighg, Hsd17b12, Ndufs2, Fh1, Krtap3-3, Igkc, Ms4a1, Gnas, Msrb1, Dnaaf10, Hba-a2, Ppa1, Uqcr11, Cd79a,
Romo1, Hibadh, Hbb-b1, Ighg2b, H2-D1, H2-K1, Oaz1-ps, Dscaml1, Ndufs1, Thrsp, Smdt1, Mrap, BC004004, Ca3, Lpl, Eno1b, Cd52, Atp5mj, Sun2, Mrps21, Glycam1, Rpl41, Krtap8-1, C3, Alb,
Slc25a1, Plin4, Gm10221, Slc1a5, Cox5b, Cox8b, Gpam, Col6a3, Ccl9, H2-Q7, Cltc, Igkv6-23, Mapk6, Gdi1, Ndufb8, H2-Aa, Laptm5, Lyz2, Ubb, Sdhb, Ly6e, Ldha, Pdhb, G0s2, Tmsb4x,
Ndufb3, Pkm, Cebpa, Gimap4, Ifi27, Lipe, Atp6v0e, Adipor2, Atp5mk, Me1, Hint1, Hsd17b4, Akt2, Ndufs3, Krtap3-1, Col4a1, Irf4, Ndufa5, Igkv4-74, Ywhaz, Ly6c1, Eef1a1, Cfd, Snrpb, Hsd3b7,
Eif3j1, Igkv6-15, Ywhag, Aoc3, Jtb, Taldo1, Hbb-b2, Ndufs5, Cd79b, Mt1, Uqcrc2, LOC381765, Rac2, Orm2, Sdhd, Cyp2e1, Igkv4-68, Echs1, Arxes2, Igkv4-91, Fxyd1, Ndufb6, Ptp4a1, Igkv4-70, Tmsb10,
Ndufab1, Adipoq, Pck1, Uqcrh, Apoe, Rnf10, Ndufs6, Sparc, Sod3, Pgm2, Gpd1, Uqcrq, Srebf1, Cdkn2c, Ndufb5, B2m, Amy1, Ncbp2as2, Igkv4-72, Cox6a1, H3c14, Prdx1, Micos10, Hba-a1, Fasn,
Col4a2, Hp, Igkv4-59, Cd74, Cytip, Trav9d-3, Hadh, Pnpla2, Mt2, Rpl34, Npc2, Atp5f1e, Dld, Retn, Mdh2, Uqcr10, Cox7c, Chchd10, Ighv1-74, Cox7a2, Aco2, Ctsd, Gpx3, Ces1d, Top1,
Gapdh, Ly6a, Snrp1c-ps2, Arhgdib

Down-regulated or lower (371):
Abhd16a, Acta1, Acta2, Actb, Actg1, Actg2, Actn3, Actn4, Adcy6, Adh1, Adh7, Adrb3, Aebp1, Agrn, Ahnak, Ahsg, Akr1c6, Akr7a5, Alas1, Aldob, Ambp, Ankrd10, Anxa1, Anxa11, Anxa2,
Anxa8, Apoa1, Apoa5, Apoc1, Apod, App, Arf1, Arg1, Atp11a, Atp1a1, Atp1b3, Atp2a1, Atp5if1, Atp6v0b, Aup1, BC017643, Bgn, Bri3, Brk1, Grcc10, C1qa, C4a, Calm4, Capns1, Ca12,
Casq1, Cavin3, Cbfb, Ccnl2, Cd14, Cd164, Cd63, Cd81, Cd9, Cd99, Cdcp1, Cdk4, Cebpd, Ces1c, Ces2g, Ces3a, Cited1, Clk1, Cnn1, Col17a1, Col1a2, Col6a1, Col7a1, Copb2, Cox6a2,
Cpe, Cps1, Cpt1a, Csrp1, Cstb, Ctdsp2, Ctnnb1, Ctss, Cyc1, Cyp2a5, Cyp2b10, Cyp2c50, Cyp2c67, Cyp2d26, Cyp2f2, Cyp3a11, Cyp3a16, Dcn, Ddx17, Ddx5, Dmpk, Dsp, Dstn, Dusp1, Dynll1,
Ece1, Eef2, Ehmt2, Eif4a2, Elac2, Elf3, Emp1, Eng, Eno3, Ephx1, Erdr1x, Ergic3, Erh, F11r, Fabp1, Fbln1, Fbp1, Fga, Fgb, Fgfr2, Fgg, Fhl1, Fmo3, Fth1, Fxyd3,
Gabarap, Gas1, Gas5, Gbp3, Gbp7, Gc, Glmp, Rps18-ps6, Gm10845, Gm11353, Gm15772, GM19558, Gm4983, Rpl27a-ps4, Gnai3, Gnb2, Gng5, Gnmt, Gpr12, Grb7, Gsta4, Gsto1, Gstt1, Gstz1, H1f0,
H2-T13, H2-K2, H2-Q10, H2-T22, H2az1, H3f3a, H3f3b, H6pd, Hap1, Hgs, Hk1, Hmgn1, Hpx, Hsd17b11, Hspa1a, Hspa1b, Hspa8, Htra2, Id2, Ifi27l2a, Ifitm3, Igfbp3, Iigp1, Inmt, Irgm2,
Itgb1, Itgb4, Itih3, Itih4, Itm2b, Jund, Jup, Klf5, Kng1, Krt1, Krt10, Krt6a, Krt6b, Krt7, Krt8, Laptm4a, Lgals3, Lgals3bp, Llgl1, Lmo7, LOC100048884, LOC674800, Lpp, Ltbp4, Ltf,
Ly6d, Mbnl1, Mef2d, Mfge8, Mgp, Mgst1, Mir686, Mmp14, Morf4l1, Mprip, Mup3, Mup4, Myh11, Myh4, Myl1, Mylk, Mypop, Nbl1, Nfix, Nisch, Nop10, Npm1, Nucb1, Nucleolin, Osbpl5,
Pabpc1, Papss1, Paqr7, Pcbp1, Pcyt2, Perp, Pfkm, Pgrmc1, Pigr, Pkp1, Pkp4, Plac8, Plec, Plet1, Plg, Plin2, Plk3, Plp2, Plpp3, Pltp, Pon1, Ppl, Prdx6, Psmc6, Psmd7,
Ptma, Ptms, Pvalb, Pzp2, Rab18, Rabac1, Rac1, Rack1, Ralbp1, Rbbp7, Rela, Rere, Rgn, Rin2, Rnase4, Rnasek, Rpl10, Rpl10a, Rpl13, Rpl21, Rpl23a, Rpl27a, Rpl28, Rpl3, Rpl36,
Rpl37, Rpl37a, Rpl5, Rpl7, Rpl8, Rplp0, Rplp1, Rps10, Rps19, Rps24, Rps26, Rps3, Rps3a1, Rps5, Rps7, Rrbp1, Rsrp1, S100a11, S100a6, Saa2, Sat1, Scn1b, Sec16a, Serpina1a, Serpina1b,
Serpina1c, Serpina1e, Serpinc1, Serping1, Sf3a2, Sfrp2, Sft2d1, Slc12a2, Mup1, Slc25a4, Slc3a2, Slc7a5, Slmap, Snai2, Snu13, Sparcl1, Spg21, Sppl3, Sprr1a, Sprr2e, Sprr2g, Sptbn1, Srsf2, Srsf5, St6galnac2,
Stard10, Stom, Stx4a, Sumo3, Surf4, Svil, Tacstd2, Tagln, Tagln2, Tcn2, Tfcp2l1, Timp3, Tlcd4, Tmem119, Tmem176a, Tmem176b, Tmem43, Tmod3, Tnnt3, Tpm1, Tpp1, Tpt1, Trim28, Trpc4ap, Tsc22d1,
Tspan9, Tubb5, Txn1, Txnip, U2af2, Ubc, Ube2l3, Ugdh, Ugt1a10, Uox, Vkorc1, Wfdc2, Wls, Xbp1, Xdh, Ybx3, Ypel3, Ywhaq, Zc3h3, Zfand5, Zfp36l1

Study: GSE6931
